Organism: Homo sapiens
Source: Enrichr library LINCS L1000 Chem Pert
Set type: genes differentially expressed after treatment with a drug or compound
Resource: https://clue.io/

Up-regulated or higher (97):
ABR, ACO2, ACTB, ACTL7A, ADD3, ALDH18A1, ALDOB, ALG12, ANKRD2, AOX1, ARFRP1, ARHGAP33, ARSD, ASB4, ASB8, ASCC3, ATRAID, AURKB, BECN1, BRD3OS, CA14, CACNA1G, CAPN1, CAST, CBLB,
CCDC15, CCND2, CD3E, CDC14B, CENPQ, CEP170, CLOCK, CMAS, COMMD4, COMMD8, CSF3R, CUL4B, CUL5, DENND1C, DENR, DICER1, DIDO1, EEF1D, EIF5A, ENOPH1, ENPP1, EPHX2, ERVMER34-1, EXOSC4, FBXO9,
FCN1, FGFR4, FOXO3, FSD1, GGCX, GNL3L, HBB, HOOK2, HOXA2, HTR3A, IER3, IFRD1, IL13RA1, IMPG1, INF2, IPO9, ITGB1BP1, JAG2, JMJD7, MAGI1, MAPRE3, MARS1, MLN, MPP3, MTCL1,
MVB12B, NOX4, NPHP4, NR0B1, NR0B2, NR3C1, NUCB2, PDE4DIP, PODNL1, PPP1CA, PPP1R14B, PRSS23, PSORS1C2, RELB, RHOV, SMC3, SPAG7, TGFB2, TOX4, TRAPPC3, ZNF329, ZNF512B

Down-regulated or lower (75):
ABCD1, AGRN, AJAP1, ALAS1, ANO10, ANXA2P1, ANXA2P2, AQP1, ARID1A, ATP2B4, BMP2K, BRCA2, BSPRY, BUB1, BZW1, CA12, CAPRIN2, CCPG1, CD59, CDC14A, CDC14B, CDK10, CEP164, CEP290, CEP57,
CHAT, CHMP6, COL6A1, CORO1A, CYP3A43, DAG1, DDX6, DICER1, DNAJC6, DPY19L2P2, ECEL1, ELL, ETS2, ETV5, FMO2, FPGS, FPGT, GART, GNAI1, GNAS, HADHB, HMGCS1, HSPH1, IDH1, IGHM,
ITGB3, KAZALD1, KDM5A, LPGAT1, MAP4K5, MELK, NQO2, PIK3C3, PNOC, PPP1R17, PPP1R9A, PRKACA, PTGDR, RAB11FIP2, SPEN, TALDO1, TANC2, TCF12, UBE3B, URI1, ZSCAN18, ZSCAN2, ZSCAN5A, ZSWIM1, ZWILCH

Gene list: CPC006 WSUDLCL2 6H-mk-2206-10.0
